Doi arrest centrosome independent screens, PMC4946878 (Table1)
Homo sapiens, Enrichr library Table Mining of CRISPR Studies

Study: PMC4946878
Set type: hits from tables of published CRISPR screens

Genes (27):
- PCDHAC2 (protocadherin alpha subfamily C, 2)
- DVL3 (dishevelled segment polarity protein 3)
- PRDM11 (PR/SET domain 11)
- CSNK2A1 (casein kinase 2 alpha 1)
- PCDHGC5 (protocadherin gamma subfamily C, 5)
- DNAJC9 (DnaJ heat shock protein family (Hsp40) member C9)
- UGT1A9 (UDP glucuronosyltransferase family 1 member A9)
- USP28 (ubiquitin specific peptidase 28)
- PDSS1 (decaprenyl diphosphate synthase subunit 1)
- GAGE7 (G antigen 7)
- TP53 (tumor protein p53)
- RWDD3 (RWD domain containing 3)
- FBXO42 (F-box protein 42)
- TSPY8 (testis specific protein Y-linked 8)
- NPIPB3 (nuclear pore complex interacting protein family member B3)
- TECPR2 (tectonin beta-propeller repeat containing 2)
- WTAP (WT1 associated protein)
- TRIM37 (tripartite motif containing 37)
- OR56A1 (olfactory receptor family 56 subfamily A member 1)
- RNF20 (ring finger protein 20)
- CHD8 (chromodomain helicase DNA binding protein 8)
- TBCEL (tubulin folding cofactor E like)
- STOML3 (stomatin like 3)
- TP53BP1 (tumor protein p53 binding protein 1)
- P21
- BPIFB4 (BPI fold containing family B member 4)
- SYDE1 (synapse defective Rho GTPase activating protein 1)
